CPC017 NPC 24H-taxol-10.0
Homo sapiens, Enrichr library LINCS L1000 Chem Pert

Set type: genes differentially expressed after treatment with a drug or compound
Resource: https://clue.io/

Up-regulated or higher (40):
ATAD2 DTNA ASCL2 CEP104 AK2 CTNNAL1 SCCPDH ATP2A3 LAMP2 OXCT1 NTRK2 SASH3 CUL9 MAPKBP1 MAB21L1 DNMT1 KPNB1 NUDT9 TFDP1 CDC42 ARHGAP19 MLNR SFRP1 ABCC5 PGRMC1
PRPF18 NRXN2 SNTB2 DAXX CHD3 PUS7L KCNA10 PCBD1 PSORS1C2 BAD YME1L1 PRUNE1 DDX31 HAVCR1 CLN5

Down-regulated or lower (36):
- GRB10 (growth factor receptor bound protein 10)
- GNAI3 (G protein subunit alpha i3)
- BCLAF1 (BCL2 associated transcription factor 1)
- CYLD (CYLD lysine 63 deubiquitinase)
- ADAMTS2 (ADAM metallopeptidase with thrombospondin type 1 motif 2)
- APOD (apolipoprotein D)
- CAPN10 (calpain 10)
- PPIG (peptidylprolyl isomerase G)
- CDKN2D (cyclin dependent kinase inhibitor 2D)
- CHEK1 (checkpoint kinase 1)
- EXOC7 (exocyst complex component 7)
- FUT3 (fucosyltransferase 3 (Lewis blood group))
- DHRS12 (dehydrogenase/reductase 12)
- GOSR2 (golgi SNAP receptor complex member 2)
- CEP97 (centrosomal protein 97)
- ECEL1 (endothelin converting enzyme like 1)
- CD7 (CD7 molecule)
- CHN2 (chimerin 2)
- DLGAP1 (DLG associated protein 1)
- H2AC11 (H2A clustered histone 11)
- APOC4 (apolipoprotein C4)
- GTSE1 (G2 and S-phase expressed 1)
- PRKACA (protein kinase cAMP-activated catalytic subunit alpha)
- CEP83 (centrosomal protein 83)
- CYP4F11 (cytochrome P450 family 4 subfamily F member 11)
- ASGR2 (asialoglycoprotein receptor 2)
- HNRNPL (heterogeneous nuclear ribonucleoprotein L)
- SOX11 (SRY-box transcription factor 11)
- BRCA2 (BRCA2 DNA repair associated)
- IGFBP1 (insulin like growth factor binding protein 1)
- C6orf62 (chromosome 6 open reading frame 62)
- DEPDC5 (DEP domain containing 5, GATOR1 subcomplex subunit)
- CDK10 (cyclin dependent kinase 10)
- FAM149B1 (family with sequence similarity 149 member B1)
- ATXN7L1 (ataxin 7 like 1)
- HDC (histidine decarboxylase)
